Organism: Homo sapiens
Source: Harmonizome dataset NIBR DRUG-seq U2OS MoA Box Gene Expression Profiles
Set type: drug perturbation
Association: gene-drug perturbation associations by differential expression of gene following drug perturbation
Measurement: gene expression by RNA-seq

Increased expression (1):
SCD

Set: BF-53-AT13_10uM
Dose=10uM, 8-chloro-N-(4-(methylcarbamoyl)pyridin-2-yl)spiro[chroman-2,4'-piperidine]-1'-carboxamide, scd inhibitor targeting SCD (Novartis, 46913826)
Link: https://pubchem.ncbi.nlm.nih.gov/compound/46913826
